CPC014 HEPG2 6H-BRD-K19220233-10.0
Homo sapiens, Enrichr library LINCS L1000 Chem Pert

Set type: genes differentially expressed after treatment with a drug or compound
Resource: https://clue.io/

Up-regulated or higher (92):
- PRAMEF12 (PRAME family member 12)
- GJB5 (gap junction protein beta 5)
- GAS8-AS1 (GAS8 antisense RNA 1)
- PDE4DIP (phosphodiesterase 4D interacting protein)
- TAF1D (TATA-box binding protein associated factor, RNA polymerase I subunit D)
- CLCNKB (chloride voltage-gated channel Kb)
- RRN3 (RNA polymerase I transcription factor RRN3)
- ASS1 (argininosuccinate synthase 1)
- LOXL2 (lysyl oxidase like 2)
- PHC1 (polyhomeotic homolog 1)
- F3 (coagulation factor III, tissue factor)
- HAX1 (HCLS1 associated protein X-1)
- EID1 (EP300 interacting inhibitor of differentiation 1)
- PPFIBP2 (PPFIB scaffold protein 2)
- APMAP (adipocyte plasma membrane associated protein)
- HBB (hemoglobin subunit beta)
- FERMT2 (FERM domain containing kindlin 2)
- PLEKHJ1 (pleckstrin homology domain containing J1)
- PRPF18 (pre-mRNA processing factor 18)
- DDB1 (damage specific DNA binding protein 1)
- CHCHD7 (coiled-coil-helix-coiled-coil-helix domain containing 7)
- CST6 (cystatin E/M)
- NR0B1 (nuclear receptor subfamily 0 group B member 1)
- ARHGAP19 (Rho GTPase activating protein 19)
- CROCCP3 (CROCC pseudogene 3)
- C10orf95 (chromosome 10 open reading frame 95)
- ZNF83 (zinc finger protein 83)
- IL22RA1 (interleukin 22 receptor subunit alpha 1)
- ALG12 (ALG12 alpha-1,6-mannosyltransferase)
- AFF1 (ALF transcription elongation factor 1)
- NPY (neuropeptide Y)
- SCRN1 (secernin 1)
- CDC14B (cell division cycle 14B)
- JUN (Jun proto-oncogene, AP-1 transcription factor subunit)
- ATG12 (autophagy related 12)
- C2CD2L (C2CD2 like)
- NABP2 (nucleic acid binding protein 2)
- IER3IP1 (immediate early response 3 interacting protein 1)
- LIMCH1 (LIM and calponin homology domains 1)
- BMP3 (bone morphogenetic protein 3)
- PRY (PTPN13 like Y-linked)
- PRAMEF11 (PRAME family member 11)
- CPNE6 (copine 6)
- HLA-DRA (major histocompatibility complex, class II, DR alpha)
- TGFB2 (transforming growth factor beta 2)
- NR0B2 (nuclear receptor subfamily 0 group B member 2)
- AKAP13 (A-kinase anchoring protein 13)
- NFIB (nuclear factor I B)
- GORASP2 (golgi reassembly stacking protein 2)
- IGF2R (insulin like growth factor 2 receptor)
- HTR3A (5-hydroxytryptamine receptor 3A)
- CCDC81 (coiled-coil domain containing 81)
- RADX (RPA1 related single stranded DNA binding protein, X-linked)
- AHCYL1 (adenosylhomocysteinase like 1)
- COCH (cochlin)
- TCF12 (transcription factor 12)
- UBR5 (ubiquitin protein ligase E3 component n-recognin 5)
- KHDRBS3 (KH RNA binding domain containing, signal transduction associated 3)
- ACTG1 (actin gamma 1)
- CCND2 (cyclin D2)
- AKAP17A (A-kinase anchoring protein 17A)
- CLTA (clathrin light chain A)
- ATP5PO (ATP synthase peripheral stalk subunit OSCP)
- BBIP1 (BBSome interacting protein 1)
- NR3C2 (nuclear receptor subfamily 3 group C member 2)
- GPC1 (glypican 1)
- CNPY2 (canopy FGF signaling regulator 2)
- ZSCAN2 (zinc finger and SCAN domain containing 2)
- ANK2 (ankyrin 2)
- NR3C1 (nuclear receptor subfamily 3 group C member 1)
- HNRNPA3 (heterogeneous nuclear ribonucleoprotein A3)
- ZSCAN18 (zinc finger and SCAN domain containing 18)
- CIZ1 (CDKN1A interacting zinc finger protein 1)
- DIMT1 (DIM1 rRNA methyltransferase and ribosome maturation factor)
- PPIA (peptidylprolyl isomerase A)
- GABRP (gamma-aminobutyric acid type A receptor subunit pi)
- MFNG (MFNG O-fucosylpeptide 3-beta-N-acetylglucosaminyltransferase)
- ZNF821 (zinc finger protein 821)
- RASA1 (RAS p21 protein activator 1)
- NRF1 (nuclear respiratory factor 1)
- ALMS1 (ALMS1 centrosome and basal body associated protein)
- ELOC (elongin C)
- BTBD3 (BTB domain containing 3)
- IGFALS (insulin like growth factor binding protein acid labile subunit)
- TMEM230 (transmembrane protein 230)
- ITGA8 (integrin subunit alpha 8)
- KAT7 (lysine acetyltransferase 7)
- ETV5 (ETS variant transcription factor 5)
- KHDRBS1 (KH RNA binding domain containing, signal transduction associated 1)
- ZNF512B (zinc finger protein 512B)
- INPP5D (inositol polyphosphate-5-phosphatase D)
- FGFR3 (fibroblast growth factor receptor 3)

Down-regulated or lower (184):
ACAA1, ACADL, ACO2, ACRV1, ADAM11, ADAM22, ADCY1, AGRP, AIDA, AIP, AKAP13, AKT3, ALX4, ANGPTL2, ANK1, ANKRD36BP2, ANKRD55, ANO2, APAF1, APBA2, APOM, APRT, ARHGAP32, ARL1, ARL4D,
ASB1, ATG4B, ATG9A, ATP2C1, ATP8B4, AUH, AUP1, BBS9, BICD2, BLMH, BMS1, BNC2, BSPRY, CA4, CALU, CAMK2B, CARMIL1, CASP10, CASP3, CBR3, CCHCR1, CCKBR, CCN2, CCND3, CCT6A,
CCT8, CD163, CD84, CD86, CDH1, CDKN1C, CENPC, CHI3L1, CHRNA5, CLDN11, CLEC16A, CLPTM1, COL9A2, COMT, COPZ2, CORO1A, CPD, CPSF1, CREBL2, CSF3, CSH1, CTF1, CTNNAL1, CTRL, CYLD,
CYP27B1, CYP4A11, CYP7B1, DAP, DAXX, DCLK2, DCN, DDB2, DDIT4, DEPDC5, DHX34, DLEU1, DMAC2L, DNAH6, DNAI2, DNALI1, DOC2B, DOK5, DPF2, DPP6, DSCC1, DSN1, EED, EGFR, EIF2B1,
EIF5, EML3, ENTREP3, EPO, EVL, FBXL12, FBXO42, FDFT1, FGFR1, FKBP4, FNBP1, FOLR1, FOXJ2, FTCD, FUT7, GALNS, GFER, GJB1, GJC2, GMFB, GNA12, GNAI3, GNAS, GOSR1, GRIK1,
GSK3A, GTF2E2, GUCA1A, GULP1, GZMB, HAND2, HDAC6, HDGFL3, HFE, HLA-DRA, HNRNPU, HROB, HSPH1, HTATSF1, ICAM3, IGSF9B, JADE2, JMJD6, KHDC4, KIF14, KLHL21, LIPA, LPGAT1, MELK, MNAT1,
NNT, NPEPL1, NREP, OGFOD3, PAXBP1, PFKL, PHGDH, PLEKHH3, PLXNA1, PPP1CA, PPP1R14B, PREPL, PTK2B, RFPL2, RPL18, RPN1, SIKE1, SLC22A1, SMNDC1, SORBS3, SPAG7, SPEN, SPR, SSTR3, STAT3,
STAT5B, TAPBP, TMCO1, TMEM97, TOMM70, TP53BP1, TSR3, USP14, WASHC5
